Imiquimod (maleate)_PANC-1
Homo sapiens, Harmonizome dataset Tahoe Therapeutics Tahoe 100M Perturbation Atlas

Imiquimod (maleate) perturbation in PANC-1 cell line (Tahoe Therapeutics)

Set type: drug perturbation
Association: gene-drug perturbation associations by differential expression of gene following drug perturbation
Measurement: gene expression by RNA-seq

Increased expression (100):
- TRIO (trio Rho guanine nucleotide exchange factor)
- EEPD1 (endonuclease/exonuclease/phosphatase family domain containing 1)
- KCNMA1 (potassium calcium-activated channel subfamily M alpha 1)
- FMNL2 (formin like 2)
- AHNAK (AHNAK nucleoprotein)
- SNX14 (sorting nexin 14)
- NAV2 (neuron navigator 2)
- RERE (arginine-glutamic acid dipeptide repeats)
- ASAP2 (ArfGAP with SH3 domain, ankyrin repeat and PH domain 2)
- ATP13A3 (ATPase 13A3)
- CD109 (CD109 molecule)
- IGF2BP2 (insulin like growth factor 2 mRNA binding protein 2)
- FNDC3B (fibronectin type III domain containing 3B)
- USP3 (ubiquitin specific peptidase 3)
- UACA (uveal autoantigen with coiled-coil domains and ankyrin repeats)
- ADAM17 (ADAM metallopeptidase domain 17)
- H1-0 (H1.0 linker histone)
- JMJD1C (jumonji domain containing 1C)
- ANKRD11 (ankyrin repeat domain 11)
- RPL4 (ribosomal protein L4)
- HMGA2 (high mobility group AT-hook 2)
- ARHGAP32 (Rho GTPase activating protein 32)
- PICALM (phosphatidylinositol binding clathrin assembly protein)
- CTBP2 (C-terminal binding protein 2)
- SERPINE1 (serpin family E member 1)
- HIVEP3 (HIVEP zinc finger 3)
- NHSL1 (NHS like 1)
- ADGRG6 (adhesion G protein-coupled receptor G6)
- ZCCHC7 (zinc finger CCHC-type containing 7)
- TANC2 (tetratricopeptide repeat, ankyrin repeat and coiled-coil containing 2)
- SPAG9 (sperm associated antigen 9)
- THSD4 (thrombospondin type 1 domain containing 4)
- GRK5 (G protein-coupled receptor kinase 5)
- SLC35F3 (solute carrier family 35 member F3)
- ZEB1 (zinc finger E-box binding homeobox 1)
- FLOT1 (flotillin 1)
- PTPRJ (protein tyrosine phosphatase receptor type J)
- HSPA5 (heat shock protein family A (Hsp70) member 5)
- ECT2 (epithelial cell transforming 2)
- LCORL (ligand dependent nuclear receptor corepressor like)
- ARID4B (AT-rich interaction domain 4B)
- RASA2 (RAS p21 protein activator 2)
- CLIP4 (CAP-Gly domain containing linker protein family member 4)
- TPD52 (tumor protein D52)
- UBR5 (ubiquitin protein ligase E3 component n-recognin 5)
- RASSF8 (Ras association domain family member 8)
- PSME4 (proteasome activator subunit 4)
- UBE2G1 (ubiquitin conjugating enzyme E2 G1)
- DGKD (diacylglycerol kinase delta)
- SBF2 (SET binding factor 2)
- SMURF1 (SMAD specific E3 ubiquitin protein ligase 1)
- PDE10A (phosphodiesterase 10A)
- COG5 (component of oligomeric golgi complex 5)
- SPIRE1 (spire type actin nucleation factor 1)
- PSD3 (pleckstrin and Sec7 domain containing 3)
- IGF2BP3 (insulin like growth factor 2 mRNA binding protein 3)
- TRA2A (transformer 2 alpha homolog)
- RAB1A (RAB1A, member RAS oncogene family)
- MEMO1 (mediator of cell motility 1)
- YAP1 (Yes1 associated transcriptional regulator)
- SSH1 (slingshot protein phosphatase 1)
- MYO10 (myosin X)
- TFG (trafficking from ER to golgi regulator)
- WAC (WW domain containing adaptor with coiled-coil)
- SPRED2 (sprouty related EVH1 domain containing 2)
- PDE8A (phosphodiesterase 8A)
- MAP1B (microtubule associated protein 1B)
- BIRC2 (baculoviral IAP repeat containing 2)
- NUDT3 (nudix hydrolase 3)
- SEC24A (SEC24 homolog A, COPII component)
- HP1BP3 (heterochromatin protein 1 binding protein 3)
- RPS6KA3 (ribosomal protein S6 kinase A3)
- TM4SF1 (transmembrane 4 L six family member 1)
- ESYT2 (extended synaptotagmin 2)
- TPX2 (TPX2 microtubule nucleation factor)
- KDM6A (lysine demethylase 6A)
- GOLGA4 (golgin A4)
- MKLN1 (muskelin 1)
- SPTBN1 (spectrin beta, non-erythrocytic 1)
- BIRC6 (baculoviral IAP repeat containing 6)
- SMG1 (SMG1 nonsense mediated mRNA decay associated PI3K related kinase)
- PAN3 (poly(A) specific ribonuclease subunit PAN3)
- SNX9 (sorting nexin 9)
- CTDSPL2 (CTD small phosphatase like 2)
- FOSL1 (FOS like 1, AP-1 transcription factor subunit)
- RRM2 (ribonucleotide reductase regulatory subunit M2)
- CDK17 (cyclin dependent kinase 17)
- PTK2 (protein tyrosine kinase 2)
- ARL8B (ARF like GTPase 8B)
- SRGAP1 (SLIT-ROBO Rho GTPase activating protein 1)
- KCMF1 (potassium channel modulatory factor 1)
- PUM2 (pumilio RNA binding family member 2)
- ARID2 (AT-rich interaction domain 2)
- PDIA4 (protein disulfide isomerase family A member 4)
- MAST2 (microtubule associated serine/threonine kinase 2)
- ATXN2 (ataxin 2)
- TM9SF3 (transmembrane 9 superfamily member 3)
- FNIP1 (folliculin interacting protein 1)
- ARL5B (ARF like GTPase 5B)
- YWHAQ (tyrosine 3-monooxygenase/tryptophan 5-monooxygenase activation protein theta)

Decreased expression (100):
RPS16 VIM GAPDH PABPC1 HSP90B1 TMSB10 RPLP2 SCD CD44 SAMD4B RPS3 PTMA SFTPA2 RPLP1 RPS12 MT2A KTN1 ZFP36 RPS2 ACTN4 RPL35A ZNF780B ACTG1 RPL37A S100A6
RPS8 RPS6 FBL LOC112694756 NAP1L1 RPL38 RPL28 RPL7 LMNA B2M RPS19 ATRX SMAD3 RPL26 RPL12 PLEKHG2 WWTR1 SEPTIN9 RPL36A CANX IFITM3 ASPH RPL11 EIF4G2 AKT2
PHF14 EEF2 TXNRD1 EIF3K RPS13 MAP3K10 PRRC2C RPS29 EIF1 FTL RBM39 ATP5F1B RPS24 MORF4L2 NUCKS1 OSMR RPL9 CTSD ZBTB20 HLA-B RBM25 PITPNC1 EGR1 RPS17 PFN1
GOLGB1 TBC1D8 RPS14 NACA RPL23 DSTN POLR2A DSCAM PCBP2 RPS27 RPS5 POLR2L RPL31 RPL30 BRD2 LUC7L3 CSNK1A1 ASTN2 ITGB1 BPTF PKM WSB1 SEMA4B SRSF11 CARD18
